Organism: Homo sapiens
Source: Enrichr library LINCS L1000 Chem Pert
Set type: genes differentially expressed after treatment with a drug or compound
Resource: https://clue.io/

Up-regulated or higher (64):
TACSTD2, NNMT, AKR1C3, ASNS, LY96, ATP1A1, EVI2A, PHGDH, CDKN1C, GPX2, F13A1, MYO6, KCTD12, AKAP12, AGA, ADAM28, CCPG1, MTHFD2, ADAMDEC1, SLC7A1, PSAT1, APOD, EIF4EBP1, FCGR1BP, CYP1B1,
HLA-DQA1, IGFBP1, MAN1C1, ST3GAL5, TMPRSS2, ME1, TFAP2C, ALDH1A3, PDGFA, SQSTM1, ENO2, ETV5, NIBAN1, ALDH3A1, CD163, BHLHE41, CSGALNACT1, LDLRAP1, GLRX, ABCC3, SRPX, ZBTB38, SOX9, TXNRD1, SMARCA2,
CAPN2, MMP7, FGFR1, HOMER2, RARRES1, ERBB3, AKR1C2, P4HTM, KCNN4, DDIT4, CLEC2B, CD14, PTGDS, AKR1B10

Down-regulated or lower (38):
- STK10 (serine/threonine kinase 10)
- EBP (EBP cholestenol delta-isomerase)
- MELK (maternal embryonic leucine zipper kinase)
- MSMO1 (methylsterol monooxygenase 1)
- HMGCS1 (3-hydroxy-3-methylglutaryl-CoA synthase 1)
- ID3 (inhibitor of DNA binding 3)
- GGH (gamma-glutamyl hydrolase)
- S100A10 (S100 calcium binding protein A10)
- H2AZ1 (H2A.Z variant histone 1)
- PPIC (peptidylprolyl isomerase C)
- HILPDA (hypoxia inducible lipid droplet associated)
- PRC1 (protein regulator of cytokinesis 1)
- TSPAN13 (tetraspanin 13)
- VCAN (versican)
- COL1A2 (collagen type I alpha 2 chain)
- NREP (neuronal regeneration related protein)
- SQLE (squalene epoxidase)
- IDI1 (isopentenyl-diphosphate delta isomerase 1)
- CDH2 (cadherin 2)
- NSDHL (NAD(P) dependent 3-beta-hydroxysteroid dehydrogenase NSDHL)
- CDK1 (cyclin dependent kinase 1)
- BEX1 (brain expressed X-linked 1)
- ASPM (assembly factor for spindle microtubules)
- CCND2 (cyclin D2)
- FHL1 (four and a half LIM domains 1)
- CSRP2 (cysteine and glycine rich protein 2)
- DACH1 (dachshund family transcription factor 1)
- UBE2C (ubiquitin conjugating enzyme E2 C)
- H2AX (H2A.X variant histone)
- TFRC (transferrin receptor)
- CCNA2 (cyclin A2)
- CDC20 (cell division cycle 20)
- UBE2S (ubiquitin conjugating enzyme E2 S)
- HMGB2 (high mobility group box 2)
- SCD (stearoyl-CoA desaturase)
- PLK1 (polo like kinase 1)
- AHNAK2 (AHNAK nucleoprotein 2)
- PPIF (peptidylprolyl isomerase F)

Set: LJP007 HEPG2 24H-TPCA-1-10
